Organism: Homo sapiens
Source: Harmonizome dataset Tahoe Therapeutics Tahoe 100M Perturbation Atlas
Set type: drug perturbation
Association: gene-drug perturbation associations by differential expression of gene following drug perturbation
Measurement: gene expression by RNA-seq

Increased expression (100):
- AKAP12 (A-kinase anchoring protein 12)
- SERPINE1 (serpin family E member 1)
- HNRNPA2B1 (heterogeneous nuclear ribonucleoprotein A2/B1)
- HSP90AB1 (heat shock protein 90 alpha family class B member 1)
- VCL (vinculin)
- VIM (vimentin)
- ENO1 (enolase 1)
- MACF1 (microtubule actin crosslinking factor 1)
- DST (dystonin)
- HSP90AA1 (heat shock protein 90 alpha family class A member 1)
- SUPT5H (SPT5 homolog, DSIF elongation factor subunit)
- FBL (fibrillarin rRNA 2'-O-methyltransferase)
- PKM (pyruvate kinase M1/2)
- PLOD2 (procollagen-lysine,2-oxoglutarate 5-dioxygenase 2)
- TRIO (trio Rho guanine nucleotide exchange factor)
- PTMA (prothymosin alpha)
- CANX (calnexin)
- UACA (uveal autoantigen with coiled-coil domains and ankyrin repeats)
- APLP2 (amyloid beta precursor like protein 2)
- KCNMA1 (potassium calcium-activated channel subfamily M alpha 1)
- ITGB1 (integrin subunit beta 1)
- BIRC3 (baculoviral IAP repeat containing 3)
- SEPTIN9 (septin 9)
- HSPD1 (heat shock protein family D (Hsp60) member 1)
- NAP1L1 (nucleosome assembly protein 1 like 1)
- LDHA (lactate dehydrogenase A)
- HNRNPU (heterogeneous nuclear ribonucleoprotein U)
- JUN (Jun proto-oncogene, AP-1 transcription factor subunit)
- RPL35A (ribosomal protein L35a)
- RPS3 (ribosomal protein S3)
- SRRM2 (serine/arginine repetitive matrix 2)
- ASPH (aspartate beta-hydroxylase)
- ADM (adrenomedullin)
- NPM1 (nucleophosmin 1)
- CENPF (centromere protein F)
- LRRFIP1 (LRR binding FLII interacting protein 1)
- ANKRD11 (ankyrin repeat domain 11)
- SQSTM1 (sequestosome 1)
- DNAJC5 (DnaJ heat shock protein family (Hsp40) member C5)
- HUWE1 (HECT, UBA and WWE domain containing E3 ubiquitin protein ligase 1)
- CALR (calreticulin)
- AHNAK (AHNAK nucleoprotein)
- TPM3 (tropomyosin 3)
- HDAC9 (histone deacetylase 9)
- MYH9 (myosin heavy chain 9)
- RIGI (RNA sensor RIG-I)
- EIF4G2 (eukaryotic translation initiation factor 4 gamma 2)
- HSPA9 (heat shock protein family A (Hsp70) member 9)
- KTN1 (kinectin 1)
- TPM1 (tropomyosin 1)
- HNRNPK (heterogeneous nuclear ribonucleoprotein K)
- PRELID2 (PRELI domain containing 2)
- AFDN (afadin, adherens junction formation factor)
- HNRNPH1 (heterogeneous nuclear ribonucleoprotein H1)
- SMG1 (SMG1 nonsense mediated mRNA decay associated PI3K related kinase)
- SPTBN1 (spectrin beta, non-erythrocytic 1)
- HSP90B1 (heat shock protein 90 beta family member 1)
- TRIP12 (thyroid hormone receptor interactor 12)
- YWHAE (tyrosine 3-monooxygenase/tryptophan 5-monooxygenase activation protein epsilon)
- INTS6 (integrator complex subunit 6)
- FNDC3B (fibronectin type III domain containing 3B)
- STAT1 (signal transducer and activator of transcription 1)
- DNAJA1 (DnaJ heat shock protein family (Hsp40) member A1)
- PABPC1 (poly(A) binding protein cytoplasmic 1)
- CTNNA1 (catenin alpha 1)
- EIF3A (eukaryotic translation initiation factor 3 subunit A)
- HSPA8 (heat shock protein family A (Hsp70) member 8)
- GARS1 (glycyl-tRNA synthetase 1)
- MCL1 (MCL1 apoptosis regulator, BCL2 family member)
- PRKDC (protein kinase, DNA-activated, catalytic subunit)
- ANO6 (anoctamin 6)
- APP (amyloid beta precursor protein)
- TPR (translocated promoter region, nuclear basket protein)
- GOLGB1 (golgin B1)
- SEPTIN7 (septin 7)
- EIF2AK2 (eukaryotic translation initiation factor 2 alpha kinase 2)
- MT2A (metallothionein 2A)
- LARS1 (leucyl-tRNA synthetase 1)
- SFTPA2 (surfactant protein A2)
- RPL37A (ribosomal protein L37a)
- CA8 (carbonic anhydrase 8 (inactive))
- CSNK1A1 (casein kinase 1 alpha 1)
- MYO1E (myosin IE)
- SET (SET nuclear proto-oncogene)
- HIVEP2 (HIVEP zinc finger 2)
- RPS12 (ribosomal protein S12)
- EPRS1 (glutamyl-prolyl-tRNA synthetase 1)
- KLF7 (KLF transcription factor 7)
- IGF2BP2 (insulin like growth factor 2 mRNA binding protein 2)
- RPS27A (ribosomal protein S27a)
- KPNB1 (karyopherin subunit beta 1)
- CALM2 (calmodulin 2)
- CARS1 (cysteinyl-tRNA synthetase 1)
- MYO10 (myosin X)
- HNRNPA1 (heterogeneous nuclear ribonucleoprotein A1)
- CALM1 (calmodulin 1)
- TPT1 (tumor protein, translationally-controlled 1)
- ITPR2 (inositol 1,4,5-trisphosphate receptor type 2)
- SMAD3 (SMAD family member 3)
- SERBP1 (SERPINE1 mRNA binding protein 1)

Decreased expression (100):
GAPDH, ZFP36, ACTN4, ZCCHC7, PHLDA1, RPS16, ARHGAP29, EEPD1, GPRC5A, WWTR1, CARD18, RPL28, TBC1D8, PLEKHG2, CRIM1, SLC35F3, AFAP1, MON2, HSPG2, SBF2, SEMA4B, CD44, ANKRD28, TMEM123, RHPN2,
GCNT2, LOC112694756, ERRFI1, TMEM41B, LAMA5, RUSC2, PTEN, ZNF331, CD55, DDAH1, DHFR, HM13, MBNL2, ABCC1, NCEH1, CDCP1, PYGB, TMEM165, R3HDM1, STAT3, P4HB, ADGRG6, WASF2, BIRC6, RPS25,
DENND4A, EPAS1, NPC1, AXL, FHL2, SHC1, NPAS2, ZBTB20, UGCG, AOPEP, SEC14L1, SRP54, SREBF2, ARHGAP26, ZNF207, UBASH3B, CMSS1, MECP2, GLCCI1, STAT5B, IRAK2, UBE2R2, RASAL2, TAPBP, TNRC18,
ANKIB1, AGRN, FAM3C, SLC25A37, THSD4, GNA12, LIMD1, PTBP3, ANTXR1, ARRDC3, TBC1D23, RNF13, BMERB1, ACTG1, NFE2L2, PIAS1, ARHGEF18, GPCPD1, ARHGEF28, SEC22A, AVL9, RARS2, IBTK, LENG8, ZNF875

Gene set: Fusidic acid_PANC-1
Fusidic acid perturbation in PANC-1 cell line (Tahoe Therapeutics)
